# moxonidine-2923

Organism: Homo sapiens
Source: Harmonizome dataset CMAP Signatures of Differentially Expressed Genes for Small Molecules
Set type: small molecule perturbation
Association: gene-small molecule associations by differential expression of gene following small molecule perturbation
Measurement: gene expression by microarray

Increased expression (100):
- ZBTB20 (zinc finger and BTB domain containing 20)
- TPMT (thiopurine S-methyltransferase)
- AQP1 (aquaporin 1 (Colton blood group))
- PRB1 (proline rich protein BstNI subfamily 1)
- IGHMBP2 (immunoglobulin mu DNA binding protein 2)
- MPZ (myelin protein zero)
- PCGF2 (polycomb group ring finger 2)
- MUC3B (mucin 3B, cell surface associated)
- IDH3G (isocitrate dehydrogenase (NAD(+)) 3 non-catalytic subunit gamma)
- DAPK3 (death associated protein kinase 3)
- GNA11 (G protein subunit alpha 11)
- GNPTAB (N-acetylglucosamine-1-phosphate transferase subunits alpha and beta)
- B9D1 (B9 domain containing 1)
- CRYAA (crystallin alpha A)
- SNTB2 (syntrophin beta 2)
- KSR1 (kinase suppressor of ras 1)
- TAF13 (TATA-box binding protein associated factor 13)
- WDR4 (WDR4 tRNA N7-guanosine methyltransferase non-catalytic subunit)
- FLVCR2 (FLVCR choline and putative heme transporter 2)
- WWOX (WW domain containing oxidoreductase)
- EFR3B (EFR3 homolog B)
- GTPBP4 (GTP binding protein 4)
- ADA2 (adenosine deaminase 2)
- KLF5 (KLF transcription factor 5)
- FDXR (ferredoxin reductase)
- CHRNE (cholinergic receptor nicotinic epsilon subunit)
- CFAP45 (cilia and flagella associated protein 45)
- CD59 (CD59 molecule (CD59 blood group))
- TRD (T cell receptor delta locus)
- CDC14A (cell division cycle 14A)
- ABCA7 (ATP binding cassette subfamily A member 7)
- TAT (tyrosine aminotransferase)
- MAOA (monoamine oxidase A)
- PTPRN2 (protein tyrosine phosphatase receptor type N2)
- GSG1 (germ cell associated 1)
- MYOC (myocilin)
- SIGLEC9 (sialic acid binding Ig like lectin 9)
- HRAS (HRas proto-oncogene, GTPase)
- CLEC4A (C-type lectin domain family 4 member A)
- FGFR1 (fibroblast growth factor receptor 1)
- NECAB3 (N-terminal EF-hand calcium binding protein 3)
- KHSRP (KH-type splicing regulatory protein)
- RNGTT (RNA guanylyltransferase and 5'-phosphatase)
- CRYBG2 (crystallin beta-gamma domain containing 2)
- FOXO1 (forkhead box O1)
- TRAF2 (TNF receptor associated factor 2)
- POU5F1B (POU class 5 homeobox 1B)
- KANK1 (KN motif and ankyrin repeat domains 1)
- CD1A (CD1a molecule)
- ANK2 (ankyrin 2)
- ITPR2 (inositol 1,4,5-trisphosphate receptor type 2)
- SELPLG (selectin P ligand)
- AMACR (alpha-methylacyl-CoA racemase)
- ZBTB7A (zinc finger and BTB domain containing 7A)
- RHBDD3 (rhomboid domain containing 3)
- LATS1 (large tumor suppressor kinase 1)
- IL1R2 (interleukin 1 receptor type 2)
- GPC3 (glypican 3)
- EPHA5 (EPH receptor A5)
- C14orf93 (chromosome 14 open reading frame 93)
- LYPLA2P1 (LYPLA2 pseudogene 1)
- TGFB1 (transforming growth factor beta 1)
- DNAAF11 (dynein axonemal assembly factor 11)
- FABP3 (fatty acid binding protein 3)
- ARID4B (AT-rich interaction domain 4B)
- POU6F1 (POU class 6 homeobox 1)
- ARHGDIA (Rho GDP dissociation inhibitor alpha)
- CYP2D6 (cytochrome P450 family 2 subfamily D member 6 (gene/pseudogene))
- SORBS3 (sorbin and SH3 domain containing 3)
- CAT (catalase)
- FZR1 (fizzy and cell division cycle 20 related 1)
- SMC1A (structural maintenance of chromosomes 1A)
- H2AC14 (H2A clustered histone 14)
- STX2 (syntaxin 2)
- STAC (SH3 and cysteine rich domain)
- CAV2 (caveolin 2)
- MPDZ (multiple PDZ domain crumbs cell polarity complex component)
- NLE1 (notchless homolog 1)
- JAG2 (jagged canonical Notch ligand 2)
- AAGAB (alpha and gamma adaptin binding protein)
- MAPK11 (mitogen-activated protein kinase 11)
- PPP1R12B (protein phosphatase 1 regulatory subunit 12B)
- SSTR5 (somatostatin receptor 5)
- SYT2 (synaptotagmin 2)
- TRAF4 (TNF receptor associated factor 4)
- TSC2 (TSC complex subunit 2)
- RETN (resistin)
- CLCN7 (Cl-/H+ antiporter 7)
- RUNX1 (RUNX family transcription factor 1)
- ZNF137P (zinc finger protein 137, pseudogene)
- ICA1 (islet cell autoantigen 1)
- CNOT4 (CCR4-NOT transcription complex subunit 4)
- CC2D1A (coiled-coil and C2 domain containing 1A)
- IRS4 (insulin receptor substrate 4)
- GAD1 (glutamate decarboxylase 1)
- SNCG (synuclein gamma)
- MLN (motilin)
- ERN1 (endoplasmic reticulum to nucleus signaling 1)
- CEMIP2 (cell migration inducing hyaluronidase 2)
- LILRB3 (leukocyte immunoglobulin like receptor B3)

Decreased expression (98):
ABHD18, ACADS, ADAM23, AMT, ARL15, ASPSCR1, BHLHE41, C5, CA5BP1, CD180, CDADC1, CIC, CIDEB, CPPED1, CPTP, CSF1R, CTSD, CTSL, DENND2D, DNMBP, EGR2, FAAP100, FAM53B, FANCF, FBXL15,
FGF9, GIN1, GJA1, GK3, GNL1, GPR85, GTF2IRD1, GUSBP3, H2BC15, IFI6, IGF2BP2, INF2, INPP5E, KCTD15, KIF24, L2HGDH, LAMP5, LIMD2, LRP3, LRRK1, LY6E, MBTD1, METTL2B, MTERF1, MX1,
MYO5C, NR1H2, NT5M, P2RY6, PADI2, PARPBP, PDZD7, PEX26, PIR, PKIG, PLA2G15, PPARG, PPM1H, PPP1R3C, RELB, RFNG, RHBDF2, RNF126P1, RPL23AP7, SCAI, SEC31B, SERGEF, SLAMF7, SLC20A2, SLC38A10,
SPAG4, STON1, SUOX, SUV39H2, TBXAS1, TCIRG1, TCN1, TCTA, TEP1, THAP10, THBS3, TNFSF9, TPCN1, TRDMT1, TRMT2A, TSPAN13, UCN, VNN1, ZC3H3, ZDHHC14, ZHX2, ZNF493, ZNF574
